Organism: Homo sapiens
Source: CM4AI KOLF21J CRISPRi Gene Perturbation Atlas, Harmonizome

Up-regulated genes (320):
ABCC2, ABCG4, ABI3BP, ACOT12, ACSS1, ACTR3C, ADAM12, ADAM21, ADAMTS18, ADAP1, ADH4, ADPRH, ADRA1A, ADRB2, AIFM3, AKR1B15, ALDH3B1, ALLC, ANKRD34B, ANKRD61, ANXA9, AOC1, AP3M1, ARHGEF28, ARL17A,
ARMH2, ARSI, ASIC4, B3GNT3, B3GNT4, B4GALNT1, BBS9, BCAS1, BHLHA9, BLTP2, BMP8A, BRME1, C11orf52, C1orf116, C5AR1, C9orf153, C9orf43, CA4, CA9, CACNA1S, CARNS1, CBLN1, CCDC68, CCN6, CD37,
CDAN1, CDKL4, CEBPA, CEP164, CES3, CFAP210, CHRNA4, CHST4, CIMAP2, CKM, CLEC19A, CLEC2L, CLEC6A, CNTD1, CNTN5, COL15A1, COL9A2, COX10, CRHR1, CRYBB1, CRYBB3, CSNK1G1, CTTN, CUBN, CYTIP,
DAAM2, DACT3, DGAT2L6, DISP2, DNAH5, DNAH8, DPPA2, DRC1, DUOX1, ECT2L, EGFL6, EMILIN1, EOLA1, EPSTI1, ERICH6B, ERV3-1-ZNF117, ERVW-1, ESYT3, FAM167B, FAM178B, FAM43B, FBP2, FBXO15, FCER1G, FCRLB,
FGF22, FOXD3, FYB2, GAB3, GBA1, GCAT, GCSAM, GDF5, GDPD3, GFRA3, GJC2, GLT1D1, GPATCH8, GPR139, GPR160, GPR22, GPR83, GPR87, GRAMD2A, GREM1, GSDMB, GUCY2F, H3C14, H4C11, HDAC10,
HNRNPU, HORMAD1, IDO2, IFIH1, IL15, IL17B, IL18BP, ILDR2, INSL6, INTS15, IQCN, JCAD, KATNIP, KCNC2, KCNJ10, KEAP1, KIF19, KLK15, KYNU, LAYN, LCN2, LCNL1, LGALS3, LHX5, LMNTD1,
LOC124902694, LOC124904542, LPO, LRRC3, LRRC66, LRTM3, LYPD5, MAFB, MAOB, MAP10, MBLAC1, MCF2L, MEAF6, METRN, MFAP4, MGAM, MGLL, MOS, MPL, MPP4, MYBPHL, MYH9, MYO1H, MYOT, NAP1L3,
NAT2, NEIL1, NLGN4X, NLRC4, NMD3, NOTCH4, NPAT, NPIPA9, NR1D1, NSG2, NUTM2A, OR14A2, OXCT2, P2RX2, P2RY11, PARP9, PCDH20, PCDHA5, PCDHAC1, PCDHGB7, PCDHGC3, PDE6A, PFN2, PGBD4, PHYHIPL,
PIK3C2G, PLCB3, PLN, PLPP4, PLSCR2, PNMA6F, PPARG, PPARGC1A, PRAF2, PRKDC, PSG3, PSTPIP1, PTGER1, PTGER3, PTGFRN, PTS, PYDC1, RAD21L1, RCN3, REM2, REP15, RIBC1, RIOK3, RNASE1, RNF17,
RNF216, RNF222, RPP14, S100A5, S1PR5, SAMSN1, SAXO4, SCIN, SCRT2, SERTM1, SFRP5, SFTPD, SGCA, SGMS2, SH2D7, SHARPIN, SHOX2, SLC13A5, SLC16A8, SLC25A45, SLC28A1, SLC29A3, SLC35C1, SLC38A8, SLC44A4,
SLC45A1, SLC47A2, SLCO1C1, SMAP1, SMG6, SMIM24, SNAP47, SNURF, SOHLH1, SPATA2L, SPATS1, SPDYE18, SPINK4, SPMIP11, SPMIP2, SRP68, SSH3, ST6GALNAC1, ST8SIA4, ST8SIA5, STMN2, SV2B, SWAP70, SYCE1L, TBC1D10B,
TBC1D3L, TBC1D9, TCP11L1, TEX12, TEX46, THEM6, TLE6, TLK1, TM4SF18, TM4SF19, TMC2, TMC3, TMEM151A, TMEM176B, TMEM190, TMEM212, TMEM225B, TMEM86A, TNFRSF1B, TNMD, TOMM20L, TRIM35, TRIM72, TRPC3, TRPM1,
TXLNB, UBE3A, UBXN10, USE1, USH2A, USP21, WBP2NL, WDFY1, ZNF214, ZNF221, ZNF25, ZNF337, ZNF396, ZNF404, ZNF446, ZNF502, ZNF610, ZNF658, ZNF792, ZNF99

Silenced gene: NHP2
